Organism: Homo sapiens
Source: Harmonizome dataset Tahoe Therapeutics Tahoe 100M Perturbation Atlas
Set type: drug perturbation
Association: gene-drug perturbation associations by differential expression of gene following drug perturbation
Measurement: gene expression by RNA-seq

Increased expression (100):
PTMA, RPL23, GAPDH, RPL19, IGF2, FTH1, RPL7A, RPS6, COL1A1, TMSB10, RPL37A, RPLP1, ACTG1, RPS3, FAM13A, VEGFA, EEF2, NFE2L1, RPL35A, RPL12, TPT1, RPS19, P4HA1, RPL38, EIF3A,
TBX2, B2M, CALR, HSP90B1, NACA, SPTBN1, RPL13A, PRRC2C, RPL26, FTL, RPL4, RPL35, EIF1, SEPTIN9, RPS29, DDIT4, RSRC2, LMNA, RPL36, SETD5, GNPDA1, RPS17, DSCAM, SLC16A3, ZC3H13,
POLR2A, RPS12, PLEKHA4, RPL27, DNAJC5, HMGB2, VIM, FDXR, GNAS, SF3A1, RPS8, RPS14, TOMM20, HELZ, SRRM2, HNRNPUL1, MMP2, NUCKS1, ANXA2, NME2, RPL11, LPIN1, RACK1, CCNY, RPL17-C18orf32,
COL6A1, PIP5K1A, RPS27A, UQCRB, HSPA8, MYH9, SREBF2, RNF213, TPI1, EEF1G, EIF4B, KMT2E, BAZ1B, RPL36A, RPL9, PFKFB4, ACBD3, RPL31, RPL28, HLA-C, RPS11, ST13, RPL32, BAZ2A, RPL34

Decreased expression (100):
- DDX1 (DEAD-box helicase 1)
- LSAMP (limbic system associated membrane protein)
- NALF1 (NALCN channel auxiliary factor 1)
- NRG1 (neuregulin 1)
- VCL (vinculin)
- PTPRD (protein tyrosine phosphatase receptor type D)
- SYT1 (synaptotagmin 1)
- LRFN5 (leucine rich repeat and fibronectin type III domain containing 5)
- STC1 (stanniocalcin 1)
- GPC5 (glypican 5)
- THSD4 (thrombospondin type 1 domain containing 4)
- EXT1 (exostosin glycosyltransferase 1)
- LINGO2 (leucine rich repeat and Ig domain containing 2)
- SOS1 (SOS Ras/Rac guanine nucleotide exchange factor 1)
- CEMIP (cell migration inducing hyaluronidase 1)
- MCL1 (MCL1 apoptosis regulator, BCL2 family member)
- PALM2AKAP2 (PALM2 and AKAP2 fusion)
- RBMS3 (RNA binding motif single stranded interacting protein 3)
- PHLDA1 (pleckstrin homology like domain family A member 1)
- AKAP12 (A-kinase anchoring protein 12)
- DTNA (dystrobrevin alpha)
- CADM2 (cell adhesion molecule 2)
- AFF3 (ALF transcription elongation factor 3)
- SLITRK6 (SLIT and NTRK like family member 6)
- ERRFI1 (ERBB receptor feedback inhibitor 1)
- VMP1 (vacuole membrane protein 1)
- TRIO (trio Rho guanine nucleotide exchange factor)
- FNDC3A (fibronectin type III domain containing 3A)
- BICD1 (BICD cargo adaptor 1)
- HNRNPC (heterogeneous nuclear ribonucleoprotein C)
- FNDC3B (fibronectin type III domain containing 3B)
- TIMP3 (TIMP metallopeptidase inhibitor 3)
- NFAT5 (nuclear factor of activated T cells 5)
- PLEKHA5 (pleckstrin homology domain containing A5)
- TCF12 (transcription factor 12)
- TPST1 (tyrosylprotein sulfotransferase 1)
- CADM1 (cell adhesion molecule 1)
- CDH13 (cadherin 13)
- ASH1L (ASH1 like histone lysine methyltransferase)
- CPED1 (cadherin like and PC-esterase domain containing 1)
- KLHL13 (kelch like family member 13)
- AUTS2 (activator of transcription and developmental regulator AUTS2)
- CAMK1D (calcium/calmodulin dependent protein kinase ID)
- PRKCA (protein kinase C alpha)
- DNAH14 (dynein axonemal heavy chain 14)
- COL4A5 (collagen type IV alpha 5 chain)
- ANTXR1 (ANTXR cell adhesion molecule 1)
- TANC2 (tetratricopeptide repeat, ankyrin repeat and coiled-coil containing 2)
- ZSWIM6 (zinc finger SWIM-type containing 6)
- RHOBTB3 (Rho related BTB domain containing 3)
- GPATCH2L (G-patch domain containing 2 like)
- SLIT2 (slit guidance ligand 2)
- CD55 (CD55 molecule (Cromer blood group))
- GREM2 (gremlin 2, DAN family BMP antagonist)
- PLPP1 (phospholipid phosphatase 1)
- UNC5C (unc-5 netrin receptor C)
- ST6GALNAC3 (ST6 N-acetylgalactosaminide alpha-2,6-sialyltransferase 3)
- MBNL1 (muscleblind like splicing regulator 1)
- ITGA2 (integrin subunit alpha 2)
- PITPNC1 (phosphatidylinositol transfer protein cytoplasmic 1)
- STXBP5 (syntaxin binding protein 5)
- BCAS3 (BCAS3 microtubule associated cell migration factor)
- TUSC3 (tumor suppressor candidate 3)
- SDK1 (sidekick cell adhesion molecule 1)
- DIAPH2 (diaphanous related formin 2)
- KLF7 (KLF transcription factor 7)
- RBPJ (recombination signal binding protein for immunoglobulin kappa J region)
- SAMD5 (sterile alpha motif domain containing 5)
- NBEA (neurobeachin)
- GLCCI1 (glucocorticoid induced 1)
- ELL2 (elongation factor for RNA polymerase II 2)
- CACNA2D1 (calcium voltage-gated channel auxiliary subunit alpha2delta 1)
- RPTOR (regulatory associated protein of MTOR complex 1)
- KPNA4 (karyopherin subunit alpha 4)
- TAS2R14 (taste 2 receptor member 14)
- ASCC3 (activating signal cointegrator 1 complex subunit 3)
- UBA6 (ubiquitin like modifier activating enzyme 6)
- NUP58 (nucleoporin 58)
- GNG2 (G protein subunit gamma 2)
- PTEN (phosphatase and tensin homolog)
- ARID1B (AT-rich interaction domain 1B)
- TPM1 (tropomyosin 1)
- SMURF2 (SMAD specific E3 ubiquitin protein ligase 2)
- MEF2A (myocyte enhancer factor 2A)
- DLC1 (DLC1 Rho GTPase activating protein)
- ANKRD17 (ankyrin repeat domain 17)
- ITGA1 (integrin subunit alpha 1)
- CXCL8 (C-X-C motif chemokine ligand 8)
- LRPPRC (leucine rich pentatricopeptide repeat containing)
- PDLIM5 (PDZ and LIM domain 5)
- PTPRE (protein tyrosine phosphatase receptor type E)
- ZNF804A (zinc finger protein 804A)
- PDE4D (phosphodiesterase 4D)
- SIK2 (salt inducible kinase 2)
- FBXL17 (F-box and leucine rich repeat protein 17)
- ZCCHC7 (zinc finger CCHC-type containing 7)
- MAP1B (microtubule associated protein 1B)
- IL1RAPL1 (interleukin 1 receptor accessory protein like 1)
- BPTF (bromodomain PHD finger transcription factor)
- MED13 (mediator complex subunit 13)

Set: Mebendazole_CHP-212
Mebendazole perturbation in CHP-212 cell line (Tahoe Therapeutics)
